Organism: Homo sapiens
Source: Enrichr library L1000 Kinase and GPCR Perturbations
Set type: genes differentially expressed after knockdown, knockout, mutation or overexpression of the named gene
Resource: https://clue.io/

Up-regulated or higher (300):
TRBC2 NDUFAF5 ARF1 TBCD RGR DTX2 MYH15 STX16 DYRK1B FAM120A PGK1 STATH MUC7 GTF2F1 CNGB3 ATAD2B SUV39H2 TUBGCP2 SCAND2P TNK2 CRTC1 E2F2 MYBPC3 SUGP1 CHI3L2
GRAP2 LOC399904 NEUROG1 H3-4 CADPS2 GRIN2C CHMP2A IKZF1 TXK GFRA2 SFRP5 TUBB3 KIF25 ABCC8 SLC67A1-AS IGFALS VSX1 KMT2A ADRB1 ADAM18 NOP16 PTPRN2 LOXL1 SLC16A8 PDX1
BARX2 SLC6A11 EEF2 H4C13 PLCB2 SFTPB ABCF2 FOXO1 GPR25 RANGRF INPP4A LINC00115 PHF20L1 PHF14 PDHB PDE4DIP ZNF76 ADCYAP1R1 KCNJ10 EXOC7 ICA1 KCNQ4 IGKV4-1 RPRD1A MINDY2
LARP4B NAT8B SNAPC3 ZNRF4 KHSRP FER ASIC3 SEC14L3 KCNH4 TTC21B CASZ1 CRNN COPE DMRT1 PDGFA LIMK1 HOXD9 VWA7 PRAMEF12 GUSBP3 KRT24 EHD4 ARHGEF6 BMP3 PHLDA3
PRPF31 SLC13A2 CCDC40 ADARB2 CBLB KCNA4 IL17B OR10C1 USP22 PKD2L2 LRCH1 PMS2P1 C10orf95 CLMN MYL10 PLEKHF1 CCT8L2 BTBD7 CLK3 NPPB NR6A1 ZFY SRPK2 PIK3IP1 RALGPS1
HTR7 AMPD3 SSRP1 DCAKD SLC12A4 ECE1 DNM2 CLDN11 KIR2DL1 LMTK2 ITGAL SLC7A2 TSPAN32 IGH CFAP410 JAK3 MYO7A CACNG5 COQ7 CACNB2 PAX7 AVPR1A FUS COL17A1 ATP11A
ANKMY1 GPR45 EIF2B5 KRTAP5-9 P2RY10 FHL3 ZP2 ITPR2 SUPT6H CSNK1E IGKV1-5 CSNK1G1 SLC9A7 FOXP3 KIR3DL3 ALPI CHRNA4 ATP8B2 CLDN1 DTX2P1-UPK3BP1-PMS2P11 PGLYRP4 PHACTR4 CDKN2A RPL17 KCNQ3
SNRNP70 GABRA6 PMPCA CLSTN1 CLIC3 APOBEC1 FOXD2 RFX1 GRIK5 MBD2 CNTFR HIVEP3 POU3F1 CHRNE RRP8 PATJ POU2F2 GDF11 HMG20B DRP2 CRYBG2 PLCG2 APBA1 RAB27B GTPBP4
RBP3 CYP3A43 DPYSL4 ZNF750 IGKV3-20 CNR2 HCN2 POLL LOC100287590 CDKL1 ZNF358 SPN CD164 EXTL3 RBFOX1 DDX42 CCN1 ASCL1 PICK1 ACTL7B ARHGAP26 IPO7 UBASH3A H1-3 P2RX3
MEF2A EPHA1 ZNF480 POU6F1 SLC7A8 CTIF PIK3R4 CADM4 ASB1 S100G STX18 CD7 NFIX ERICH1 TRAPPC10 TRMT9B TCP1 RPL13 PSPN CDK5RAP2 RFC2 TGM3 RPL7 UTY VIL1
ALPP VPS13C MYO1C H2AC14 GPR31 CCDC70 KRT35 SCIN SLC10A3 WDR37 C1orf159 PSG1 BCL3 PKP1 NT5C2 DSN1 MORN1 CFI HLCS POU2AF1 MOK NDP DIAPH2-AS1 SEPTIN6 SSTR1
TAF9B CARS1 SLC13A4 RPS14P3 SIAH1 DUSP14 XYLB DCLRE1B SNAI1 RPS8 ARHGAP4 RHOBTB2 WWTR1 CRYGC USP24 ABO CHMP1A SPATA1 USP39 SPTBN4 COL4A3 KIF1C KDM5C BAG5 KIFC1

Down-regulated or lower (300):
DOCK5, TTR, KIF22, SEZ6L, KMO, PNLIPRP1, SCFD1, CUZD1, ACSL3, HRG, HAO2, PPEF1, ZWINT, BRF1, MEOX2, KNTC1, EXOC2, TAT, TRIM21, SH3BGR, TNN, PKP4, ITSN1, POLE, H2AJ,
NR2F6, ZKSCAN7, SOX2, NRIP2, CHRD, CHRM5, PLOD3, TRPC7, HGFAC, THOC7, AQP6, FUT4, AUNIP, ENOPH1, TNFSF8, TBC1D13, IL23A, GTF2A2, KATNB1, SMG7, DNM1L, USP9X, PRSS1, ZBTB3, RIMS2,
EPB41L3, NDUFB4, GPC5, PLA2G3, MAGEC2, CNOT1, RLN1, CDC37L1, SMAD1, FBXO42, DKK2, BACH1, ERMAP, SCG2, HEATR1, PAX8, WDR70, HGSNAT, ASPM, BAP1, RTF2, KHNYN, STAT4, CENPT, BMP2K,
ALDH1A2, CCR6, TTC12, DMXL1, SZT2, DCP1A, DOCK1, YBX2, UMOD, RRH, PNLIP, PBLD, GGT5, ANKRD49, CNTLN, MED8, USH2A, PSMA2, RBBP6, CLDND1, NKAPD1, HAL, GHSR, MED20, AADAC,
SLC12A9, KIF24, GPA33, TIA1, MAGEB1, VPREB3, SRR, TAPBP, TAP2, RBM34, HPN, SINHCAF, SGCA, GATA4, PIWIL1, JAK2, GPRC5C, COX10, TSR2, NUDT15, TIMP1, HRC, MYCL, SFT2D2, VPS33B,
ZNF214, EVI2A, DNAJB14, SUPT7L, PDE1A, HIC1, HLA-DRB4, ATF7IP2, ZFYVE21, NAA35, PMS1, PRKCA, CAVIN3, METTL3, LZTS3, HSD17B3, ATF7, SNX4, RPS21, REL, PSMB10, CAMTA1, SMARCD1, ANGEL2, THAP7,
CACNG3, TTC39A, SPTA1, CYP2C18, IRGC, RBM19, STIL, GUCY2C, BCL7C, SVEP1, HOMER3, PRDM13, PAPOLB, CBX5, ULK2, CENPM, ATXN1, AOX1, FBXO28, MTCL2, TGS1, BCAS2, IKBKB, SURF2, PROX1,
CUL5, CKS1B, PDE3B, TMED7, RNF5, AAAS, REG1A, ZC2HC1C, BCOR, ROR1, ZNF35, TPM3, TRIM38, MTMR6, OR12D2, ABHD8, NAE1, PCNX4, VPS13B, GLB1L, CACNA2D3, CASP8AP2, FKBPL, DHX30, TGFB3,
MRPS2, PPP2R5A, UTP25, BMP8B, TNP1, SLC6A5, FMO4, CORO7, EIF2B4, ABHD3, APCS, ERP44, RAP2B, KIAA0319L, CRBN, TM9SF4, TNFRSF21, CEP162, ACVR1B, KLHL20, UNC5C, GSTCD, MAPT, PAPOLG, MRPS14,
CTLA4, TK1, FGB, RTN4, KLHL18, TADA3, ZNF197, ZC3H15, NKAIN1, TOMM40, ABCB11, SLCO1B1, DCUN1D4, MTF2, TTC38, GPR137, ERI2, BAGE, GAN, GABRR1, CD80, RPL9, CLPS, RAP1B, MACO1,
RAB32, TUBA1B, CLEC4A, PDCD10, PFDN2, ZBTB44, CNTN1, SLC2A4, ST3GAL6, UMPS, COPS5, SEMA5A, RGP1, IL3, TNS4, TNFSF10, TRIM23, CHGA, NANS, INPP5E, KCNA2, SLC13A3, ZFP2, PRKD3, SPRED2,
BET1, UQCRC2, ZNF550, RAD51, CYP3A5, TBK1, TSR3, OCEL1, MYRIP, CYP2C9, ESF1, NPEPL1, MED18, ALDOB, CAPN6, WDR45B, YIPF3, FCGR2C, PC, MUM1, PPP1R26, ATP5MC3, GYG2, LAPTM4A, SUZ12

Set: O3FAR1 knockdown 96h PC3
